CHRNE
Homo sapiens, Harmonizome dataset LINCS L1000 CMAP CRISPR Knockout Consensus Signatures

cholinergic receptor, nicotinic, epsilon (muscle). Acetylcholine receptors at mature mammalian neuromuscular junctions are pentameric protein complexes composed of four subunits in the ratio of two alpha subunits to one beta, one epsilon, and one delta subunit. The acetylcholine receptor changes subunit composition shortly after birth when the epsilon subunit replaces the gamma subunit seen in embryonic receptors. Mutations in the epsilon subunit are associated with congenital myasthenic syndrome. [provided by RefSeq, Sep 2009] (NCBI Entrez Gene Database, 1145)

Link: https://ncbi.nlm.nih.gov/gene/1145
Set type: gene perturbation
Association: gene-gene associations by differential expression of gene A following perturbation of gene B
Measurement: gene expression by L1000 assay

Increased expression (248):
SSBP2, SPRED2, GPM6B, LAMP3, AQP3, PTPRZ1, TUBB2B, XPO7, ID4, PECR, SELL, IFI16, NRN1, ABCG2, FCGBP, S100A9, FAR2, S100B, TUBB2A, STOM, PLP1, FABP7, GLDC, IMPDH2, ALOX5AP,
ALDH1A2, IGFBP2, BCHE, SCRG1, PNMA8A, BPHL, MX1, CNPY3, CSRP2, IFI27, FCGR2A, TFAP2C, SLA, LAMA4, HEY1, TSPAN3, DIPK1A, GNAQ, DDX11, CD99, TREM1, CXCL14, CYP4B1, DPYD, SPRR1B,
ALDH1A3, DNTT, KRT1, IFITM1, TNC, SALL2, TCTA, AUTS2, A2M, AQP9, ANXA1, HOMER2, TMEM45A, SNHG32, ITGA4, TOMM20, CD1A, DDIT4, HILPDA, MAOA, ALDH5A1, IFI44L, AK4, WWTR1, CHI3L2,
PAPSS2, SDC2, ENO2, PSMB8, RSL1D1, RCAN1, PJA2, IL2RG, CARMIL1, TYRP1, NES, DHFR, NID1, STAT3, S100A8, OAS2, SRC, PIPOX, EDNRB, LCP2, AP1S2, BCAT1, ANOS1, MT1X, EMP2,
APOC2, MMP10, UCHL1, COG7, KAT7, SRPX, COL21A1, FCER1G, ACOX2, PRKCA, SPINK5, SNX10, TMEM255A, XRCC5, ADGRG2, SOX10, BEX1, FMO4, DAXX, FBXO11, MAN1C1, ERBB3, CD59, TNFSF10, OXA1L,
ATP1A1, ADAT1, LAPTM5, GPR183, LGALS3BP, OLFML3, CD1B, SLC4A4, WT1, ITGB2, CD1E, SERPINF1, MIA, SYBU, TNFAIP3, C5AR1, LRIG1, CEACAM6, IFIT1, KYNU, RAB8B, PRNP, TRIM9, RGL1, CD3E,
ZNF318, CXCL5, PTHLH, ITM2A, LY6D, MPPED2, MAL, IL13RA2, AQP1, MOXD1, PRPS1, AZIN1, CD53, NEBL, CD3D, OLR1, PDE4B, TSPAN31, RBMS1, MXI1, CD200, ELOVL2, NOTCH3, SERPINB4, APOD,
HOXA5, FGR, EIF1AY, CD300A, DEFB1, OAS1, GPNMB, MAOB, ATIC, ARG1, CFI, MGP, LEF1, SASH3, C9orf40, SPRY4, MBD5, GANAB, FGF13, HLA-DQA1, UQCRC2, ERAP1, LITAF, B3GNT2, PEBP1,
ZIC1, IVNS1ABP, RDX, ARID4A, ATP2B4, LRRFIP1, DAAM1, HOXB2, NIBAN1, GSTA4, SPAG16, RAB23, NEFH, CCL18, GAL, GUCY1B1, DAZAP2, ALDH9A1, DCHS1, TMEM230, CTPS1, ENPP4, RETREG1, COX15, SERPINB3,
EIF4B, CHN1, SLC2A3, COLEC12, NIPSNAP1, KCTD20, BST2, MREG, TAF9B, S100A7, NELL2, CHST11, OGDHL, MLF1, DHRS9, TAPBP, TARBP1, FCGR2B, LORICRIN, RAPGEF5, ATXN1, DHTKD1, HERC5

Decreased expression (249):
CHAC1, SLC38A1, HERPUD1, DHRS2, MAP7, ASNS, GALNT3, AKR1C3, KRT7, SPINK1, FABP4, TNNT1, ANKRD10, TOB1, SFRP4, MBOAT7, MTA1, FADS3, TFF1, PHACTR2, TFF3, EREG, ID1, AREG, TAGLN,
ABHD3, AMDHD2, NEAT1, CILP, TMEM165, ALDH1A1, S100P, PCP4, CCND2, CD55, ANXA3, DGKZ, MYL2, KRT19, SGK1, WDR7, TNNC1, AURKB, H2BC12, GOLGA8A, JCHAIN, MMP2, COL10A1, PMM2, YTHDF1,
AMIGO2, CKM, H1-0, CCN2, LOXL1, VTCN1, TGFB1, GNA11, RHOB, COMP, OSBPL10, LXN, MYH2, ASPN, HSPA1A, LRRC15, GSTA1, SLC38A2, NNMT, MBOAT2, PALM, HSPB1, VEGFC, CLTC, KRT8,
TAX1BP3, TNNI2, SMAD7, CXCL9, SPINT2, BAD, CCNG2, CCND1, PDLIM5, DACH1, KRT18, CDC34, TESC, EGR1, WSB1, CAMKK2, LSS, CFD, CREB1, MB, CDKN1C, MMP7, CYTH1, ADIPOQ, RNF6,
CKS2, CCN3, ADAM9, UCKL1, ATP2A3, FBN1, RCAN2, SLCO4A1, ABCC1, CCNA2, PIEZO1, KLHL41, EPS8L2, RAP1GAP2, MGAT4B, TPSAB1, SPATA20, SMURF2, TST, LSM5, GUCY2C, PLXNC1, CLIC3, MAD2L1, H1-2,
PFDN4, VPS13C, HS2ST1, TRIB3, SPOCK1, VPS4B, DOCK9, PLEKHM1, TUFT1, RTN2, MGAM, BMP4, ABCC3, MICAL2, CCNL2, AP1AR, DNAJC15, MAEA, CKMT2, SCGN, DDAH1, PAX5, DSP, RBFOX1, EPCAM,
CA2, SPINT1, PYCARD, PLXNB2, WTAP, SLC37A1, SGSM2, JUP, NR4A1, HMGCS2, LGALS2, MYO6, GRK2, GRK5, C4BPB, ACTA1, MMP11, TCAP, MTCL1, BLTP2, MYL1, CSK, CALB1, CPA3, TPD52L2,
SDC4, SST, ARPP19, ZDHHC13, NPEPL1, CEL, MXRA7, MAP3K5, APOBEC3B, HIP1R, GALE, MYOT, MYBPC2, MEG3, GRAMD1B, TYMS, CCNA1, BTBD3, THAP12, RASGRP3, HEBP2, HHEX, P2RY14, LTBP2, CEBPG,
JUNB, CD46, P3H2, PSCA, LGALS4, TTN, GLRX2, EXT1, PLEKHM2, BIK, CAVIN2, STX3, HSPG2, RTL8C, SNRNP70, TBC1D9, RABEP2, TMC6, PPARG, SLIT2, TNNI1, BGN, MED17, MOB4, CYP21A2,
TIMM17B, ENO3, CARD10, ANKRD27, ATP4A, PLXND1, CENPM, PLIN1, SLC7A11, NSDHL, FILIP1L, TENT4A, ELN, CSRP3, NADK, OLFM4, DNAJB14, STK25, HES1, SERPINB5, GAS6, HERC2, MAPK8IP3, CAMTA2
